Gene set: CPC007 HA1E 6H-ncgc00188530-01-10.0
Species: Homo sapiens
Database: Enrichr library LINCS L1000 Chem Pert
Set type: genes differentially expressed after treatment with a drug or compound
Resource: https://clue.io/

Up-regulated or higher (231):
EPHA3, AMDHD2, CLEC16A, XK, BMAL2, AKAP8L, ASRGL1, FBL, FNBP1, GHSR, CLCC1, REEP5, COL1A1, EPOR, C5, NABP1, NR2F6, CAPN10, CEP170, SYNGR3, EGFR, ARHGAP35, HDAC6, ERG, EMC7,
UBQLN2, CDH17, C6orf62, MAGEB2, LOC644450, MPIG6B, ANXA11, GPR31, ANXA2P2, SLC3A2, ADAMTS7, POLD4, ANKRD10, CASP1, GRID2, CSNK2A1, EML3, MNAT1, DERA, GLRX3, CUL5, ARHGAP6, PLCB3, IGHM, DCLK1,
ITGB3, DUSP10, BSPRY, MBNL1, BCLAF1, ZNF91, CLDN7, ARL6IP1, KXD1, MELK, SORBS3, UBE3B, DAP, ABCA3, APBB2, AP2S1, ALDOB, ZNF174, CCR9, GRIK1, VWA7, ADA, EDNRB, TCF12, RBM15B,
LHFPL6, KHDRBS3, CCL25, HAUS5, NUSAP1, RFC2, DICER1, REG1CP, RPL18, ESR1, ANGPTL2, DCHS2, ATXN7L1, MLNR, AOC4P, JPT2, FAM149B1, MAPKAPK5-AS1, NPY, ZNF586, DSG2, ADH5, CDHR1, ARHGEF6, PPP1R14B,
HCFC2, HSP90B1, GLRA3, CENPC, KAT7, HIGD1B, CD6, FLOT1, HIGD2A, TAF4, EN1, APOO, ATP6V0E1, CALM3, GPR107, CDH2, HIC2, RHOA, AURKA, CEP76, ATP11A, PSMA2, DNAAF2, MYOZ2, CDK13,
DPM2, MRPL11, ADCYAP1, HGD, DHRS12, TBC1D1, RBMS1, FN1, EVL, APEH, TMEM97, CZIB, NPRL2, DDX52, ENTREP3, ARG2, GYS1, WASHC3, AKR1B1, RRN3, LAP3, PLXNA1, EDA, GLP2R, C2orf42,
LOX, PHKB, PTK2B, FBXL12, CEP57, LGALS3BP, ELAC2, SLC19A4P, HEMK1, KIF5C, ATG4B, PMAIP1, AQP1, CTF1, NREP, CRKL, ITGB4, CMC2, ANKRD36BP2, GYG2, ERLIN1, DMTN, CFH, ARHGAP33, FOXC2,
IGFBP1, ACO2, PWP1, PAN2, CCT6A, PHGDH, AMPD1, CGREF1, UBE2C, PKP3, CTRB2, KANSL2, APOE, KCNQ2, FZD8, CTBP1, HNRNPAB, CDV3, SPACA9, ACAP1, ARID1A, TBC1D9, CA4, GAPDH, AKAP9,
BBX, PNLIPRP2, RFX1, TCP10L3, AGRN, CPS1, GNAI3, ABCA5, HNF4G, ITPR3, GCFC2, ACTG1, OTOF, PRY, HSPH1, CA7, GAR1, ALDH3A1, EDEM2, NARS1, AURKB, AGL, HOXB8, AMZ2, COPS8,
GPR37, SIKE1, KHSRP, COQ8B, CCND1, GPR22

Down-regulated or lower (51):
- LIPA (lipase A, lysosomal acid type)
- FAM50A (family with sequence similarity 50 member A)
- PDE4DIP (phosphodiesterase 4D interacting protein)
- JMJD6 (jumonji domain containing 6, arginine demethylase and lysine hydroxylase)
- AHR (aryl hydrocarbon receptor)
- ID3 (inhibitor of DNA binding 3)
- NUDT18 (nudix hydrolase 18)
- ACKR2 (atypical chemokine receptor 2)
- CD52 (CD52 molecule)
- SLF2 (SMC5/6 complex localization factor 2)
- AXIN1 (axin 1)
- TCF3 (transcription factor 3)
- CDH6 (cadherin 6)
- ERVMER34-1 (endogenous retrovirus group MER34 member 1, envelope)
- NUP133 (nucleoporin 133)
- CDC25A (cell division cycle 25A)
- BCLAF1 (BCL2 associated transcription factor 1)
- CDK16 (cyclin dependent kinase 16)
- POP4 (POP4 ribonuclease P/MRP subunit)
- H2BC8 (H2B clustered histone 8)
- SHC1 (SHC adaptor protein 1)
- PTPRK (protein tyrosine phosphatase receptor type K)
- ID4 (inhibitor of DNA binding 4)
- PDIA5 (protein disulfide isomerase family A member 5)
- DLX5 (distal-less homeobox 5)
- EPHA4 (EPH receptor A4)
- BLVRA (biliverdin reductase A)
- CD320 (CD320 molecule)
- CXCL12 (C-X-C motif chemokine ligand 12)
- CASP3 (caspase 3)
- EYA2 (EYA transcriptional coactivator and phosphatase 2)
- PLA2G15 (phospholipase A2 group XV)
- IL6ST (interleukin 6 cytokine family signal transducer)
- CXCR5 (C-X-C motif chemokine receptor 5)
- SLC75A1 (solute carrier family 75 member 1)
- USP6NL (USP6 N-terminal like)
- NMT1 (N-myristoyltransferase 1)
- AUP1 (AUP1 lipid droplet regulating VLDL assembly factor)
- BCL6 (BCL6 transcription repressor)
- DTX2 (deltex E3 ubiquitin ligase 2)
- CDC25C (cell division cycle 25C)
- FXR1 (FMR1 autosomal homolog 1)
- IFNW1 (interferon omega 1)
- P2RY14 (purinergic receptor P2Y14)
- TBL1Y (transducin beta like 1 Y-linked)
- CFLAR (CASP8 and FADD like apoptosis regulator)
- TSKU (tsukushi, small leucine rich proteoglycan)
- GMDS (GDP-mannose 4,6-dehydratase)
- ARHGEF17 (Rho guanine nucleotide exchange factor 17)
- WHRN (whirlin)
- LPGAT1 (lysophosphatidylglycerol acyltransferase 1)
